Set: PGK1
Species: Homo sapiens
Database: Harmonizome dataset CM4AI KOLF21J CRISPRi Gene Perturbation Atlas
Description: phosphoglycerate kinase 1. The protein encoded by this gene is a glycolytic enzyme that catalyzes the conversion of 1,3-diphosphoglycerate to 3-phosphoglycerate. The encoded protein may also act as a cofactor for polymerase alpha. Additionally, this protein is secreted by tumor cells where it participates in angiogenesis by functioning to reduce disulfide bonds in the serine protease, plasmin, which consequently leads to the release of the tumor blood vessel inhibitor angiostatin. The encoded protein has been identified as a moonlighting protein based on its ability to perform mechanistically distinct functions. Deficiency of the enzyme is associated with a wide range of clinical phenotypes hemolytic anemia and neurological impairment. Pseudogenes of this gene have been defined on chromosomes 19, 21 and the X chromosome. [provided by RefSeq, Jan 2014] (NCBI Entrez Gene Database, 5230)
Set type: gene perturbation
Association: gene-gene perturbation associations by differential expression of gene A following perturbation of gene B
Measurement: gene expression by RNA-seq

Increased expression (260):
CIDEB, AKR7L, GPR52, CTRL, LIPH, LRRTM2, FAM24B, CD1D, IL22RA1, CX3CL1, PRELP, BTC, NDST4, MAP3K7CL, DNAJC5G, CCDC17, PCDHB10, SVEP1, SLC35D3, GABRB2, ATP13A5, SLC22A14, NRN1, SIX6, TMPRSS11F,
HRH4, COL7A1, FOXA1, WNT3A, CYB561D1, C9orf152, PARP10, ZNF324B, KCNE2, CR1, TMEM82, LRRC66, PTK6, MMP21, CORO6, SPHK1, LOC105378220, PTGER2, BIRC3, SOX10, OSGIN1, NOD2, ELSPBP1, AIFM3, PAX5,
SLC22A13, ARHGAP36, LRG1, IMP4, CC2D2B, MOAP1, CFAP54, LRTM3, TENT5D, H2AC1, TEX55, DEFB131B, CABCOCO1, LOC112694756, PHF24, LINGO3, UNC93A, GPX2, CLDN14, MYH3, H2BW2, ACP4, COXFA4L2, CATSPERT, LY6S,
PNMA6F, APP-DT, ADAMTSL4-AS2, LRRC8C-DT, AGA-DT, IFT70B, H4C12, SERTM2, TMEM272, DUSP9, POM121L2, STX11, ASIC1, MPDZ, NPIPB8, GDF3, PLEK2, FMR1NB, SAMD11, IL1R1, PRR4, ARHGEF38, MYH13, DMBX1, ATP6V1G2,
GATA4, KRT86, PDF, PLCZ1, SLC2A2, SLC1A7, TMPRSS5, TFF3, ASB9, TMEM196, TMEM260, MAGI2, MAP6D1, CYP3A4, TDO2, ACSM1, GET4, KAZALD1, SCT, ADAM8, ADAM2, TDRD10, TCIRG1, CDH10, PSKH2,
GABRR2, GABRR1, ANKRD63, ANKRD61, DEFB107B, ZMYND10, RASGEF1C, SMIM22, TTBK1, CCDC152, SLA2, RSAD2, BRDT, F10, DYDC1, ADORA1, DNAAF1, HCLS1, ZNF497, CSF1R, MYADML2, IGIP, NAT2, GPR150, POU4F1,
CITED1, RSPH9, TM4SF19, NLRP14, DYNLT3, MORN5, SCNN1B, P2RY13, OR52K1, GRIN3A, ANKS4B, P2RX3, RNF128, FBXO47, CHRNA6, HK3, CEL, RASL11A, CCDC27, TIGD3, ZC3HAV1L, LAMP3, GCM1, EBI3, NOS2,
DHRS2, VENTX, BTBD18, PXT1, POTEJ, EPN3, NR2F2, OXER1, TTC36, ASCL3, ICAM4, KCNH3, WFDC11, PLD6, RTN4RL1, DNAH8, CCDC83, ROM1, AK8, NAT16, CNDP1, DGKG, ITLN2, BOLA2, ACKR3,
TP53INP2, MAEL, NKD2, CAMK1G, STAB2, GIGYF1, ARHGAP1, ZNF326, PLK4, CISD1, NCMAP, ZNF583, PRXL2C, UBAP1L, FTL, MARCHF9, LYPLAL1, FGF13, SLC6A8, CYB5R4, INTS15, FUNDC2, ADAMTS1, CADPS2, PCF11,
TRIM9, ACER2, RAB4A, PHKA2, CD86, MAFB, KCTD13, AMFR, PCED1B, PSKH1, SNAP23, PRELID2, DOCK11, MTCH2, BRCC3, MAN1A1, SPIRE1, BIVM, AMDHD2, ARPC1A, MAP2K5, CHID1, PRX, TMEM54, SRSF2,
ANKRD12, NRSN2, PPP2R5A, KLHL29, CLU, CNTNAP2, GALNT8, TRMT1L, TBC1D13, LPIN2

Decreased expression (125):
- TDRD6 (tudor domain containing 6)
- CTDSP1 (CTD small phosphatase 1)
- KCNK17 (potassium two pore domain channel subfamily K member 17)
- RAB9B (RAB9B, member RAS oncogene family)
- NPR1 (natriuretic peptide receptor 1)
- RYR1 (ryanodine receptor 1)
- LAMP5 (lysosome associated membrane protein 5)
- ENPP3 (ectonucleotide pyrophosphatase/phosphodiesterase 3)
- FLT3 (fms related receptor tyrosine kinase 3)
- SFN (stratifin)
- FZD8 (frizzled class receptor 8)
- GJA9 (gap junction protein alpha 9)
- ELAC1 (elaC ribonuclease Z 1)
- SIK1 (salt inducible kinase 1)
- SPINK1 (serine peptidase inhibitor Kazal type 1)
- LEMD3 (LEM domain containing 3)
- FAM216B (family with sequence similarity 216 member B)
- RGL4 (ral guanine nucleotide dissociation stimulator like 4)
- TUBB4A (tubulin beta 4A class IVa)
- HBEGF (heparin binding EGF like growth factor)
- MYL3 (myosin light chain 3)
- RNF39 (ring finger protein 39)
- RRAS (RAS related)
- SH2D6 (SH2 domain containing 6)
- FGF9 (fibroblast growth factor 9)
- HES4 (hes family bHLH transcription factor 4)
- GAA (alpha glucosidase)
- ACHE (acetylcholinesterase (Yt blood group))
- PCDHGB6 (protocadherin gamma subfamily B, 6)
- CACNA1G (calcium voltage-gated channel subunit alpha1 G)
- GDPD4 (glycerophosphodiester phosphodiesterase domain containing 4)
- ZNF681 (zinc finger protein 681)
- TMEM190 (transmembrane protein 190)
- HNRNPA3 (heterogeneous nuclear ribonucleoprotein A3)
- CDH22 (cadherin 22)
- GTF2IRD2 (GTF2I repeat domain containing 2)
- ARHGEF35 (Rho guanine nucleotide exchange factor 35)
- TMEM256 (transmembrane protein 256)
- DPP4 (dipeptidyl peptidase 4)
- IGFLR1 (IGF like family receptor 1)
- RAG2 (recombination activating 2)
- FNDC11 (fibronectin type III domain containing 11)
- ZNF750 (zinc finger protein 750)
- PPM1M (protein phosphatase, Mg2+/Mn2+ dependent 1M)
- PYDC1 (pyrin domain containing 1)
- CKB (creatine kinase B)
- DORIP1 (dopamine receptor interacting protein 1)
- CGREF1 (cell growth regulator with EF-hand domain 1)
- L1CAM (L1 cell adhesion molecule)
- ZNF624 (zinc finger protein 624)
- CFAP43 (cilia and flagella associated protein 43)
- AHCTF1 (AT-hook containing transcription factor 1)
- EXOC3L2 (exocyst complex component 3 like 2)
- SHISA4 (shisa family member 4)
- ALS2CL (ALS2 C-terminal like)
- MXRA5 (matrix remodeling associated 5)
- TAF4 (TATA-box binding protein associated factor 4)
- KANSL3 (KAT8 regulatory NSL complex subunit 3)
- E2F3 (E2F transcription factor 3)
- IFFO2 (intermediate filament family orphan 2)
- PRKCA (protein kinase C alpha)
- E2F5 (E2F transcription factor 5)
- AP4M1 (adaptor related protein complex 4 subunit mu 1)
- SETD7 (SET domain containing 7, histone lysine methyltransferase)
- PPFIA2 (PPFI scaffold protein A2)
- GTF3C2 (general transcription factor IIIC subunit 2)
- ZNF284 (zinc finger protein 284)
- C1orf216 (chromosome 1 open reading frame 216)
- PGK1 (phosphoglycerate kinase 1)
- SOHLH2 (spermatogenesis and oogenesis specific basic helix-loop-helix 2)
- EIF5A2 (eukaryotic translation initiation factor 5A2)
- HNRNPDL (heterogeneous nuclear ribonucleoprotein D like)
- B3GAT3 (beta-1,3-glucuronyltransferase 3)
- DEAF1 (DEAF1 transcription factor)
- RBM28 (RNA binding motif protein 28)
- H1-1 (H1.1 linker histone, cluster member)
- BAHD1 (bromo adjacent homology domain containing 1)
- CDC42EP1 (CDC42 effector protein 1)
- SLFNL1 (schlafen like 1)
- TPR (translocated promoter region, nuclear basket protein)
- NLGN2 (neuroligin 2)
- MSL3 (MSL complex subunit 3)
- PURG (purine rich element binding protein G)
- CUL2 (cullin 2)
- TRIM3 (tripartite motif containing 3)
- PRR15 (proline rich 15)
- REC8 (REC8 meiotic cohesin complex component)
- DERL3 (derlin 3)
- TOE1 (target of EGR1, exonuclease)
- SMIM1 (small integral membrane protein 1 (Vel blood group))
- LRRC45 (leucine rich repeat containing 45)
- PTPRG (protein tyrosine phosphatase receptor type G)
- GYS1 (glycogen synthase 1)
- ZNF266 (zinc finger protein 266)
- LURAP1 (leucine rich adaptor protein 1)
- SALL2 (spalt like transcription factor 2)
- HCCS (holocytochrome c synthase)
- STMN2 (stathmin 2)
- LIFR (LIF receptor subunit alpha)
- HNRNPA1 (heterogeneous nuclear ribonucleoprotein A1)
- COLGALT2 (collagen beta(1-O)galactosyltransferase 2)
- FZR1 (fizzy and cell division cycle 20 related 1)
- SRR (serine racemase)
- PAK2 (p21 (RAC1) activated kinase 2)
- SRRM3 (serine/arginine repetitive matrix 3)
- IQGAP1 (IQ motif containing GTPase activating protein 1)
- STS (steroid sulfatase)
- KANK2 (KN motif and ankyrin repeat domains 2)
- CHEK1 (checkpoint kinase 1)
- NAIP (NLR family apoptosis inhibitory protein)
- KIAA1191 (KIAA1191)
- PRRC2B (proline rich coiled-coil 2B)
- EEF2KMT (eukaryotic elongation factor 2 lysine methyltransferase)
- MACROH2A1 (macroH2A.1 histone)
- PIK3CD (phosphatidylinositol-4,5-bisphosphate 3-kinase catalytic subunit delta)
- DCAF8 (DDB1 and CUL4 associated factor 8)
- CD37 (CD37 molecule)
- LDLRAD3 (low density lipoprotein receptor class A domain containing 3)
- NTAN1 (N-terminal asparagine amidase)
- TPRN (taperin)
- LRR1 (leucine rich repeat protein 1)
- PTGIS (prostaglandin I2 synthase)
- ZNF414 (zinc finger protein 414)
- PTMS (parathymosin)
- UCKL1 (uridine-cytidine kinase 1 like 1)
